CRCGN014_HEPG2_24H:J17
Homo sapiens, Harmonizome dataset Carcinogenome Chemical Perturbation Carcinogenicity Signatures

oxymetholone 40.4 um perturbation at 24 h in HEPG2 (Carcinogenome)

Set type: small molecule perturbation
Association: gene-small molecule perturbation associations by differential expression of gene following small molecule perturbation
Measurement: gene expression by L1000 assay

Increased expression (46):
UBQLN2, TXNRD1, ABHD6, RRS1, PPARG, ABHD4, PPP1R13B, CHN1, CNPY3, CBR1, ADRB2, PRR15L, ABCB6, ST3GAL5, ATP11B, NR1H2, RFNG, SFTPB, NPDC1, SQSTM1, GPC1, UGDH, IDE, KEAP1, ALAS1,
DIPK1A, FOSL1, HMOX1, FKBP14, TRIM16, MYLK, TUBB6, MAPKAPK5, MAPKAPK2, NUDT9, GCLM, YARS1, HGS, CD40, CCNF, TRIB1, PACSIN3, NANOS3, GLRX, MYC, PEX11A

Decreased expression (39):
IARS2, CCNB1, CDKN1B, PSRC1, HSD17B11, RPIA, LDHD, UBE2C, CCNB2, CNDP2, THAP11, ICAM3, RPS4Y1, TOP2A, ITFG1, C5, CDK1, CCNA2, SCAND1, CDC20, CDC25B, RPS5, DDX3Y, PLK1, NCAPD2,
PGM1, SUV39H1, GNAS, YKT6, AURKB, CASP7, S100A4, PHYH, HMGCS1, CASP3, MINDY1, OXSR1, PECR, CHL1
